Gene list: Anethole trithione_CFPAC-1
Species: Homo sapiens
Database: Harmonizome dataset Tahoe Therapeutics Tahoe 100M Perturbation Atlas
Description: Anethole trithione perturbation in CFPAC-1 cell line (Tahoe Therapeutics)
Set type: drug perturbation
Association: gene-drug perturbation associations by differential expression of gene following drug perturbation
Measurement: gene expression by RNA-seq

Increased expression (100):
- FNDC3B (fibronectin type III domain containing 3B)
- APOL1 (apolipoprotein L1)
- GAPDH (glyceraldehyde-3-phosphate dehydrogenase)
- MYH9 (myosin heavy chain 9)
- SPTBN1 (spectrin beta, non-erythrocytic 1)
- ASPH (aspartate beta-hydroxylase)
- ALCAM (activated leukocyte cell adhesion molecule)
- LAMC2 (laminin subunit gamma 2)
- APLP2 (amyloid beta precursor like protein 2)
- APP (amyloid beta precursor protein)
- TMSB4X (thymosin beta 4 X-linked)
- ARHGAP5 (Rho GTPase activating protein 5)
- DCBLD2 (discoidin, CUB and LCCL domain containing 2)
- INPP4B (inositol polyphosphate-4-phosphatase type II B)
- LAMA4 (laminin subunit alpha 4)
- TM4SF1 (transmembrane 4 L six family member 1)
- CD2AP (CD2 associated protein)
- TMSB10 (thymosin beta 10)
- TNIP1 (TNFAIP3 interacting protein 1)
- TFPI (tissue factor pathway inhibitor)
- EGR1 (early growth response 1)
- KRT19 (keratin 19)
- NRG3 (neuregulin 3)
- NFAT5 (nuclear factor of activated T cells 5)
- EXT1 (exostosin glycosyltransferase 1)
- ARHGAP26 (Rho GTPase activating protein 26)
- BICC1 (BicC family RNA binding protein 1)
- NHS (NHS actin remodeling regulator)
- BCL2L1 (BCL2 like 1)
- B2M (beta-2-microglobulin)
- H1-0 (H1.0 linker histone)
- MYO1E (myosin IE)
- AKAP13 (A-kinase anchoring protein 13)
- DST (dystonin)
- TBC1D8 (TBC1 domain family member 8)
- IFI27 (interferon alpha inducible protein 27)
- PPP1R15A (protein phosphatase 1 regulatory subunit 15A)
- SEMA3C (semaphorin 3C)
- CTNND1 (catenin delta 1)
- PHF3 (PHD finger protein 3)
- PITPNC1 (phosphatidylinositol transfer protein cytoplasmic 1)
- STAT1 (signal transducer and activator of transcription 1)
- FAM3C (FAM3 metabolism regulating signaling molecule C)
- SAMD4A (sterile alpha motif domain containing 4A)
- SGMS2 (sphingomyelin synthase 2)
- NEDD4L (NEDD4 like E3 ubiquitin protein ligase)
- PLEC (plectin)
- EFNA5 (ephrin A5)
- RNF213 (ring finger protein 213)
- SP100 (SP100 nuclear body protein)
- VCL (vinculin)
- B4GALT5 (beta-1,4-galactosyltransferase 5)
- SYNE2 (spectrin repeat containing nuclear envelope protein 2)
- ATP1B1 (ATPase Na+/K+ transporting subunit beta 1)
- LMO7 (LIM domain 7)
- HSP90AB1 (heat shock protein 90 alpha family class B member 1)
- ZSWIM6 (zinc finger SWIM-type containing 6)
- NABP1 (nucleic acid binding protein 1)
- ABL2 (ABL proto-oncogene 2, non-receptor tyrosine kinase)
- NRIP1 (nuclear receptor interacting protein 1)
- TNFRSF21 (TNF receptor superfamily member 21)
- RPL19 (ribosomal protein L19)
- STAT3 (signal transducer and activator of transcription 3)
- TJP1 (tight junction protein 1)
- GAREM1 (GRB2 associated regulator of MAPK1 subtype 1)
- TPT1 (tumor protein, translationally-controlled 1)
- NTN4 (netrin 4)
- IFI6 (interferon alpha inducible protein 6)
- PARP14 (poly(ADP-ribose) polymerase family member 14)
- CATSPERB (catsper channel auxiliary subunit beta)
- MBNL1 (muscleblind like splicing regulator 1)
- EHBP1 (EH domain binding protein 1)
- RAB10 (RAB10, member RAS oncogene family)
- SVIL (supervillin)
- HDAC9 (histone deacetylase 9)
- RASAL2 (RAS protein activator like 2)
- HNRNPA2B1 (heterogeneous nuclear ribonucleoprotein A2/B1)
- UBASH3B (ubiquitin associated and SH3 domain containing B)
- SFTPA2 (surfactant protein A2)
- PACSIN2 (protein kinase C and casein kinase substrate in neurons 2)
- SMYD3 (SET and MYND domain containing 3)
- JAK1 (Janus kinase 1)
- HIVEP2 (HIVEP zinc finger 2)
- TIAM1 (TIAM Rac1 associated GEF 1)
- UBE2H (ubiquitin conjugating enzyme E2 H)
- MT1X (metallothionein 1X)
- EPAS1 (endothelial PAS domain protein 1)
- STRN3 (striatin 3)
- CFB (complement factor B)
- ARIH1 (ariadne RBR E3 ubiquitin protein ligase 1)
- IL6ST (interleukin 6 cytokine family signal transducer)
- BPTF (bromodomain PHD finger transcription factor)
- OSMR (oncostatin M receptor)
- DSCAM (DS cell adhesion molecule)
- IGF2BP2 (insulin like growth factor 2 mRNA binding protein 2)
- NR3C1 (nuclear receptor subfamily 3 group C member 1)
- TXNIP (thioredoxin interacting protein)
- AREG (amphiregulin)
- PRELID2 (PRELI domain containing 2)
- ACTN1 (actinin alpha 1)

Decreased expression (100):
- ERO1A (endoplasmic reticulum oxidoreductase 1 alpha)
- IGFBP3 (insulin like growth factor binding protein 3)
- F3 (coagulation factor III, tissue factor)
- FAM13A (family with sequence similarity 13 member A)
- NDRG1 (N-myc downstream regulated 1)
- SCD (stearoyl-CoA desaturase)
- ESYT2 (extended synaptotagmin 2)
- FTH1 (ferritin heavy chain 1)
- DTNA (dystrobrevin alpha)
- NAMPT (nicotinamide phosphoribosyltransferase)
- POTEF (POTE ankyrin domain family member F)
- TANC2 (tetratricopeptide repeat, ankyrin repeat and coiled-coil containing 2)
- UBA6 (ubiquitin like modifier activating enzyme 6)
- RBPJ (recombination signal binding protein for immunoglobulin kappa J region)
- TPM4 (tropomyosin 4)
- GPRC5A (G protein-coupled receptor class C group 5 member A)
- KDM5B (lysine demethylase 5B)
- PDIA3 (protein disulfide isomerase family A member 3)
- HMGA1 (high mobility group AT-hook 1)
- GRB10 (growth factor receptor bound protein 10)
- SLC5A3 (solute carrier family 5 member 3)
- WDR45B (WD repeat domain 45B)
- BCAT1 (branched chain amino acid transaminase 1)
- SRP54 (signal recognition particle 54)
- MEF2A (myocyte enhancer factor 2A)
- WSB1 (WD repeat and SOCS box containing 1)
- KMT2E (lysine methyltransferase 2E (inactive))
- RAB6A (RAB6A, member RAS oncogene family)
- CCNY (cyclin Y)
- RREB1 (ras responsive element binding protein 1)
- FOSL1 (FOS like 1, AP-1 transcription factor subunit)
- JUP (junction plakoglobin)
- ADAM28 (ADAM metallopeptidase domain 28)
- DDX17 (DEAD-box helicase 17)
- VDAC1 (voltage dependent anion channel 1)
- ACTG1 (actin gamma 1)
- MRPS6 (mitochondrial ribosomal protein S6)
- ITGB1 (integrin subunit beta 1)
- DHRS9 (dehydrogenase/reductase 9)
- SPAG9 (sperm associated antigen 9)
- TMEM165 (transmembrane protein 165)
- DDIT4 (DNA damage inducible transcript 4)
- TINAGL1 (tubulointerstitial nephritis antigen like 1)
- INSIG1 (insulin induced gene 1)
- AKAP9 (A-kinase anchoring protein 9)
- ZMYND8 (zinc finger MYND-type containing 8)
- CDCP1 (CUB domain containing protein 1)
- RNF149 (ring finger protein 149)
- FDPS (farnesyl diphosphate synthase)
- PPP2R2A (protein phosphatase 2 regulatory subunit Balpha)
- HLA-A (major histocompatibility complex, class I, A)
- UBE2B (ubiquitin conjugating enzyme E2 B)
- KANSL1 (KAT8 regulatory NSL complex subunit 1)
- PKM (pyruvate kinase M1/2)
- MARK3 (microtubule affinity regulating kinase 3)
- ELL2 (elongation factor for RNA polymerase II 2)
- NIPA1 (NIPA magnesium transporter 1)
- FAM117B (family with sequence similarity 117 member B)
- RBM39 (RNA binding motif protein 39)
- MXI1 (MAX interactor 1, dimerization protein)
- PGK1 (phosphoglycerate kinase 1)
- P4HB (prolyl 4-hydroxylase subunit beta)
- RNF24 (ring finger protein 24)
- HELZ (helicase with zinc finger)
- TSC22D2 (TSC22 domain family member 2)
- SNX9 (sorting nexin 9)
- VIM (vimentin)
- BIRC3 (baculoviral IAP repeat containing 3)
- SLC2A1 (solute carrier family 2 member 1)
- PNPLA8 (patatin like domain 8, phospholipase A2)
- MINDY2 (MINDY lysine 48 deubiquitinase 2)
- RLF (RLF zinc finger)
- S100A11 (S100 calcium binding protein A11)
- SREBF2 (sterol regulatory element binding transcription factor 2)
- MUC5AC (mucin 5AC, oligomeric mucus/gel-forming)
- FA2H (fatty acid 2-hydroxylase)
- MBOAT2 (membrane bound glycerophospholipid O-acyltransferase 2)
- RAI1 (retinoic acid induced 1)
- NCKAP5 (NCK associated protein 5)
- RAI14 (retinoic acid induced 14)
- MXD1 (MAX dimerization protein 1)
- RPL35A (ribosomal protein L35a)
- USP37 (ubiquitin specific peptidase 37)
- ERRFI1 (ERBB receptor feedback inhibitor 1)
- ITGB4 (integrin subunit beta 4)
- COPA (coat protein complex I subunit alpha)
- ATP2B4 (ATPase plasma membrane Ca2+ transporting 4)
- MICU1 (mitochondrial calcium uptake 1)
- PLEKHA2 (pleckstrin homology domain containing A2)
- TIMP2 (TIMP metallopeptidase inhibitor 2)
- TMBIM1 (transmembrane BAX inhibitor motif containing 1)
- PDPK1 (3-phosphoinositide dependent protein kinase 1)
- MACO1 (macoilin 1)
- RIOK3 (RIO kinase 3)
- IGF2 (insulin like growth factor 2)
- SEMA4B (semaphorin 4B)
- IGF1R (insulin like growth factor 1 receptor)
- MLKL (mixed lineage kinase domain like pseudokinase)
- CHSY1 (chondroitin sulfate synthase 1)
- PROSER2 (proline and serine rich 2)
